# A549 AMG-900 10NM 24H

Organism: Homo sapiens
Source: Enrichr library Sciplex Drug Perturbation Signatures 2025
Set type: genes differentially expressed after treatment with a drug or compound
Resource: https://jaspar.elixir.no/

Up-regulated or higher (500):
DNHD1, DZANK1, SPIDR, CAVIN1, SMIM14, MEGF9, SCPEP1, COL5A2, SLIT3, ACACA, FTL, TOB1, MPG, PLD5, SLC44A5, PDPR, LARP1, GALNT10, AMBRA1, PDE10A, RASAL2, AHNAK2, RPL4, TAF3, PCED1B,
ETFA, ENO1, DUSP5, MAML3, NBEA, WSB1, PHLDA3, GPX2, TMED7, TMEM131, PXDN, TP53I3, ACLY, RPS3, CDC42SE2, R3HDM2, FLNB, SYNPO, TMEM144, RPS17, MDH2, IGSF11, LDHA, TRERF1, CHORDC1,
LAMC1, SRGAP1, FAT1, CEACAM6, MED13L, SMG7, CPNE4, STX8, ATG4B, PHACTR4, PPP1R12B, PRXL2A, IMMP2L, FBXL5, SOCS6, MAP2K5, RAB10, CYRIB, HADHB, FOXK1, MXI1, FAM107B, MACF1, MYO1B, MYO10,
TSC22D1, MUSK, MYH14, RPS2, TRAM1, DSG2, CALR, PUM1, SBF2, CTSA, CMBL, LPIN1, ASTN2, SEC63, CD81, CLU, RPS20, URGCP, CLTC, TMEM123, DENND1A, RPS6, ATG2B, GALNT5, PPP6R2,
AKAP13, RPS18, MEIS2, ZFP36L1, RPL27A, DCDC2, G6PC3, NUMB, ATP5F1B, EPB41L1, RNF19A, IKBIP, SPG21, ANXA4, CA12, AMIGO2, WWC1, BCL11B, ANKRD33B, CTSL, IGSF1, TMEM230, SETD3, SIPA1L2, PLAAT3,
FDXR, OSGIN2, ESYT2, NACC2, ATP2B1, AGR2, PBLD, CAPNS1, AKR1C2, CASK, NFAT5, RPS27L, HP1BP3, MGST3, NONO, CDPF1, PAPPA, PDSS2, THSD4, TM4SF4, KRT18, KRT8, ZNF461, ADAM9, CYFIP2,
NUAK2, KDELR1, KIRREL3, ATXN7L1, CAPN1, RSPO3, SLC35F3, EIF4G1, AKR1C3, EPB41L4A, SEL1L, PTPN12, YWHAB, STOX2, BLVRB, RPS27A, PRAG1, RPS4X, EXD3, DSPP, TMEM267, RPS19, SRC, PCCA, NDUFS8,
NRG2, RPL11, CD151, GOLIM4, SIPA1L3, UBL4A, FTO, CEMIP2, SYT1, SUMF1, TRIP12, CPNE8, RPL37, RNF217, CDKL5, FGD6, GAB2, GGT1, POLR2L, PRKAG1, FMN1, STAT6, ZFHX4, VCL, SLC67A1,
SLC2A6, MITF, PTGES2, COP1, TIMP2, KIAA1217, AHCYL2, KRT7, PFDN5, CMIP, ROCK2, USP49, ERC2, DMAC2, VPS13C, DYNLL2, ACTN4, GPATCH2, EIF3H, RPL38, RABGAP1L, ADGRG6, RITA1, GAA, KYNU,
RPL12, ATP6V0A1, WDR72, GALNT15, SSRP1, RPL30, DAG1, PCNX2, PDXK, SPCS3, PHF14, SLC44A1, HIF1A, TBC1D5, SAMD5, PTEN, SYNGR2, PKD1L2, PROCR, PRDX1, PBX1, SDC1, S100A11, SPOP, TP53BP1,
AREG, EP300, C1GALT1, SMAD3, ABCC5, PRDM5, TIGAR, PCYOX1, TXNRD1, CAMK1D, FLNA, LACTB, ALDH1A1, RFX7, OSBPL3, ST8SIA4, DOCK5, ATP6V0E1, TANGO6, NAMPT, DSC3, IRF2BP2, SUPT5H, ECE1, NHSL3,
HSD17B12, IDH1, TM4SF1, RCOR1, PLPP1, PCDH9, UBE2H, VDAC1, SMYD3, GDE1, CKAP4, S100A6, IPMK, HSPA4, VPS13B, CDC37L1, PRICKLE2, PLB1, PFN1, BABAM2, KIAA0319, ARL15, RBM47, NAA25, FOSL2,
ABCC2, RPL18, GRIN2B, PLIN4, RPLP0, AADAC, MYEOV, SPTBN1, CAPN2, ATXN10, RPS24, ACTR1A, VEZT, SGPP1, SUMF2, RCC1L, APBA2, NFE2L1, LAMB1, ANXA2, ANKRD13C, GAPVD1, H3-3B, C2CD5, CFH,
RHBDD3, RB1, WWTR1, PGRMC2, TP63, WDR26, STOM, LRP5, MIA2, MAML2, SVIL, DST, KIAA1958, CDC42BPA, LAMTOR1, TRIP11, SLC41A2, ABTB3, HSPG2, SGCD, S100A4, RPL29, REV3L, RPS25, MMP24,
ZNF217, FBN2, AMMECR1, NPRL3, SIL1, LRP10, NRCAM, EXOC4, TMEM135, LACTB2, LMCD1, ATAD1, IFT81, DNM1, PTPRJ, MYO1E, ZNHIT1, LYRM4, ARF1, MAST4, TNKS, ATP1A4, GLIS3, RPL15, VWA8,
TMEM44, ARL17B, C1D, SLC6A4, AXL, FBXL20, KANTR, INAVA, GPR39, SENP5, GLG1, HMGCS1, AHNAK, APOBEC3C, WDR4, NFIA, POTEF, TIMD4, NXN, SERINC5, LDAH, TMSB4X, HNF1A, AGPS, EGFR,
MDM2, CHD4, HPGD, KRT19, RALGAPA1, ITGA3, RPS23, POLH, PITPNM2, TBL1XR1, PLCD3, RND3, TCP11L1, KRT81, YAP1, PRSS23, SCD, PDE1C, TSPAN14, COX8A, DUSP4, RPL27, BCAR3, SLC6A6, ITPRIPL2,
EBF1, PPARG, IQGAP2, S100A10, JAK1, PPFIBP1, BCAM, TMCC1, PLXNA2, ASCC3, CDC42BPB, BCL2L1, GSE1, ABCC4, TNS3, AP1S3, PDE7A, EIF5AL1, CTSB, ASPH, CHCHD10, ELF3, ASXL2, NRAS, DNAJC22,
ACTN1, ARHGAP29, SNX6, B4GALT5, GCNT2, BAZ2B, DNAAF9, IGF1R, ZNF532, ASCC1, MYOF, NCOA3, PTPRM, EDA2R, RABGAP1, IL10RB, PIAS1, ORAI2, ETV6, CAMK2D, LAMP1, TNFRSF10D, RPLP1, EVL, WWP1,
ATP8B1, DGKG, MGST1, PFKP, SSU72, CDR2, PPM1D, LARP4B, GDF15, NEDD9, MAP2K4, ZBTB20, STAT1, STK38, TNFRSF1A, RETSAT, ALDH3A1, TM7SF3, PPP3CA, CYP4F3, SIK3, ST3GAL2, MBD4, HSD17B14, IL6R

Down-regulated or lower (500):
AARS1, ABCA3, ABCC1, ABCC3, ABI2, ABL2, ACAP2, ACER3, ACOT7, ACTG1, ADGRA3, ADIPOR2, AHCTF1, AKAP12, AKR1B10, ALDH3A2, ALDH7A1, ALMS1, ANKRD11, ANKRD44, ANLN, ANXA1, ANXA11, AP3B1, APBB2,
AQR, ARHGAP11B, ARHGAP12, ARHGAP21, ARHGAP26, ARHGAP5, ARHGEF28, ARID1B, ARPC2, ARPP19, ASPM, ASXL1, ATAD2, ATAD5, ATP1B3, AUTS2, AVL9, AVPI1, BAZ1B, BBX, BICC1, BIRC6, BLTP3B, BMPR1B, BRAF,
BRCA1, BRD10, BRI3BP, BRIP1, CACNA1D, CAMTA1, CAND1, CARMIL1, CCDC88A, CCDC88C, CCT3, CDC25C, CDC27, CDCA2, CDK5RAP2, CENPE, CENPF, CENPK, CENPP, CEP170, CHD1, CHST11, CKAP5, CLASP1, CLIC4,
CLIP2, CLIP4, CLSPN, CMSS1, CNKSR3, CNNM1, CNOT10, CNTN1, CNTNAP3B, COA1, CPSF6, CPT1A, CREB1, CRK, CS, CSNK2A2, CTTN, CUX1, CYP24A1, DAPK1, DBF4B, DCP1A, DDX50, DDX56, DENND5B,
DHDDS, DHFR, DIAPH3, DIS3L2, DLGAP4, DNA2, DNAJC1, DNAJC5, DNMT1, DOCK1, DPP8, DSTN, DYNC1H1, DYRK1A, ECT2, EEF1D, EFNA5, EHBP1, EHMT1, EIF5B, EML4, EMP2, ENOSF1, ERBB3, ETNK1,
EZH2, EZR, FAF1, FAM177A1, FAM219A, FANCA, FANCC, FANCI, FANCL, FARS2, FBXL17, FBXO17, FBXW7, FGB, FGG, FN1, FNBP4, FOSL1, FOXP1, FYCO1, GAPDH, GART, GATAD2A, GATAD2B, GBE1,
GDI2, GEN1, GGNBP2, GINS1, GLYR1, GOLGA4, GOLPH3, GPBP1, GPHN, GRAMD1A, GRAMD1B, GRID1, GSR, GTSE1, HACD3, HAT1, HDGFL3, HDLBP, HIP1, HMBOX1, HNRNPA2B1, HNRNPD, HNRNPF, HNRNPL, HNRNPU,
HOMER2, HS2ST1, HSP90AA1, HSP90AB1, HSP90B1, HSPA9, ICE2, IGF2BP1, IGF2BP2, IGF2BP3, IGFBP3, INO80D, IPO7, IPO9, IQGAP1, ITGAV, ITGB1, JUP, KANSL1, KANSL2, KAT6A, KDM3B, KEAP1, KHSRP, KIAA0232,
KIF11, KIF13A, KIF14, KIF18B, KIF23, KIF4A, KLF12, KMT2A, KNTC1, KPNA4, KPNA6, KPNB1, LARGE1, LDLR, LMNA, LMNB1, LONP2, LPP, LRP1B, LRP6, LRP8, LRRFIP2, LSM14A, LUC7L, MACROD2,
MAP3K20, MAP3K21, MAP4K3, MASTL, MCM4, MCM8, MCPH1, MCU, MECP2, MELK, METTL16, MFSD11, MGAT5, MICU2, MIS18BP1, MKI67, MKLN1, MLPH, MLXIP, MORF4L1, MORF4L2, MPHOSPH9, MPRIP, MRPS27, MTCH2,
MUC5B, MYADM, MYO19, MYO1D, MYO5C, NAAA, NAP1L1, NCAPD2, NCAPG2, NCOA7, NCOR2, NDFIP1, NDUFS1, NEB, NEIL3, NEO1, NETO2, NFATC2IP, NFE2L2, NGLY1, NLK, NOP58, NPAS2, NR6A1, NRG1,
NRP1, NSD2, NT5C2, NUCKS1, NUDCD3, NUP107, NUP153, NUP98, NUSAP1, OGT, OPHN1, OSBPL10, P4HB, PAN3, PAQR5, PARD3, PBRM1, PBX3, PCDHB16, PCGF5, PCNT, PDE3A, PDE4D, PDE8A, PDIA5,
PDXDC1, PER2, PHC3, PHGDH, PICALM, PIP5K1A, PKM, PKN2, PKP4, PLA2G4A, PLAUR, PLCB4, PLEKHA5, PLEKHA6, PLEKHA7, PLEKHH2, PLS3, PMEPA1, POLA1, POLA2, POLK, POM121, PON2, PPIB, PPM1G,
PPP2R2A, PPP2R5C, PPP6C, PRC1, PRKD3, PRKDC, PRKRIP1, PROC, PRPF38B, PRR11, PRRC2B, PRRC2C, PSD3, PSMD11, PSMD5, PTBP2, PTGES3, PTGR1, PTMS, PUM2, QSER1, R3HDM1, RAI1, RALY, RANBP17,
RAPGEF1, RAPH1, RBFOX3, RBL1, RBM25, RBM39, RDX, REEP3, RERE, RFWD3, RHEB, RICTOR, RNASE3, RNF213, RNPS1, ROBO1, RPL19, RPL23, RPL8, RPRD2, RPS16, RRP1B, RSF1, RTF1, S100PBP,
SAMD4B, SBNO1, SCAF8, SCN9A, SEC11A, SENP6, SERPINA2, SERPINE1, SETD2, SETD5, SFPQ, SGO2, SHANK2, SHLD1, SHTN1, SINHCAF, SIPA1L1, SLC2A13, SLC38A1, SLC38A9, SLC3A2, SLC9A2, SLC9A7, SLPI, SLTM,
SMAD2, SMAD5, SMARCA1, SMC3, SMC4, SMG6, SMIM44, SND1, SNRPD2, SNX5, SPTAN1, SRBD1, SREBF1, SRSF11, SRSF7, SSH2, ST3GAL3, ST6GAL2, STIL, STK4, STXBP5, SYAP1, SYNCRIP, SYNJ2, TACC1,
TAF1, TAOK1, TBC1D8, TBCA, TBL1X, TCERG1, TCF12, TCF25, TENT2, TESC, TFPI, TGFB1, THRB, THSD7A, TJP1, TMEM87A, TMOD3, TMPO, TNPO3, TNRC18, TNRC6A, TOP2A, TPX2, TRA2B, TRAP1,
TRIM28, TRIM37, TRIO, TSC2, TTC17, TUBA1B, TUBB, TUBB4B, UACA, UBA2, UBE2K, UBE2O, UBE3A, UBE3C, UBTF, UCK2, UGGT1, UNC5D, UNK, USP3, USP32, USP36, USP37, USP40, UTY,
VMP1, VTI1A, WDR43, WDR62, WWC2, WWOX, XPO1, XRCC2, XRCC6, YAF2, YARS1, YME1L1, YWHAE, ZDHHC13, ZFAND3, ZFAND6, ZFHX3, ZNF146, ZNF207, ZNF280D, ZNF518A, ZNF609, ZNF638, ZNF652, ZSWIM6
